# BRD-K20285085_fostamatinib_HT29_24_h_1.11_um

Organism: Homo sapiens
Source: Harmonizome dataset LINCS L1000 CMAP Signatures of Differentially Expressed Genes for Small Molecules
Set type: small molecule perturbation
Association: gene-small molecule associations by differential expression of gene following small molecule perturbation
Measurement: gene expression by L1000 assay

Increased expression (34):
- GPRC5B (G protein-coupled receptor class C group 5 member B)
- TWIST1 (twist family bHLH transcription factor 1)
- KAZN (kazrin, periplakin interacting protein)
- DAPK1 (death associated protein kinase 1)
- RAB4A (RAB4A, member RAS oncogene family)
- FOS (Fos proto-oncogene, AP-1 transcription factor subunit)
- CCNB2 (cyclin B2)
- PLK1 (polo like kinase 1)
- ITGA6 (integrin subunit alpha 6)
- MAMLD1 (mastermind like domain containing 1)
- HSPA8 (heat shock protein family A (Hsp70) member 8)
- EGR1 (early growth response 1)
- AURKA (aurora kinase A)
- NR4A2 (nuclear receptor subfamily 4 group A member 2)
- ZIC1 (Zic family zinc finger 1)
- PFKP (phosphofructokinase, platelet)
- CDC25B (cell division cycle 25B)
- KIF20A (kinesin family member 20A)
- PPP3CA (protein phosphatase 3 catalytic subunit alpha)
- CLGN (calmegin)
- CCNG1 (cyclin G1)
- SLC3A1 (solute carrier family 3 member 1)
- CRIM1 (cysteine rich transmembrane BMP regulator 1)
- SPAG5 (sperm associated antigen 5)
- MAL (mal, T cell differentiation protein (MAL blood group))
- PTGDS (prostaglandin D2 synthase)
- PODXL (podocalyxin like)
- NXF3 (nuclear RNA export factor 3)
- CD24 (CD24 molecule)
- STXBP1 (syntaxin binding protein 1)
- VPS13C (vacuolar protein sorting 13 homolog C)
- C14orf132 (chromosome 14 open reading frame 132)
- ASS1 (argininosuccinate synthase 1)
- RPS6KA2 (ribosomal protein S6 kinase A2)

Decreased expression (49):
1060P11.3, AKR1B10, ARG1, ASPN, BGN, BID, CD200, CD58, CDC42, CDK1, CDK2, CLDND1, CSTA, CXCL8, DEPP1, DPYSL3, DTL, FKBP14, HOXA5, IFITM1, IFNGR1, IGF2BP2, IGFBP5, INHBA, KRT6A,
LIPG, LRRC17, MCM6, MLLT11, MSH6, NAMPT, PLAT, PLAU, PTGS2, RGS2, RNASE4, RPS5, SCGB1D2, SORBS2, SORD, SPEN, TCN1, THBS2, TMEM45A, TOMM70, TOP2A, UBE2C, UGT2B28, VCAM1
